Gene list: CPC018 HEPG2 6H-rs 100329 hydrochloride-10.0
Species: Homo sapiens
Database: Enrichr library LINCS L1000 Chem Pert
Set type: genes differentially expressed after treatment with a drug or compound
Resource: https://clue.io/

Up-regulated or higher (35):
- GABRP (gamma-aminobutyric acid type A receptor subunit pi)
- NUDT21 (nudix hydrolase 21)
- GYG2 (glycogenin 2)
- UTP25 (UTP25 small subunit processome component)
- CD8B (CD8 subunit beta)
- EPHB1 (EPH receptor B1)
- ZNHIT2 (zinc finger HIT-type containing 2)
- CPNE6 (copine 6)
- CD84 (CD84 molecule)
- WEE1 (WEE1 G2 checkpoint kinase)
- GNAT1 (G protein subunit alpha transducin 1)
- HIF1A (hypoxia inducible factor 1 subunit alpha)
- AURKA (aurora kinase A)
- SEC22B (SEC22 homolog B, vesicle trafficking protein)
- CROCC (ciliary rootlet coiled-coil, rootletin)
- CNDP2 (carnosine dipeptidase 2)
- CIB2 (calcium and integrin binding family member 2)
- IKBKE (inhibitor of nuclear factor kappa B kinase subunit epsilon)
- BCL7A (BAF chromatin remodeling complex subunit BCL7A)
- BCLAF1 (BCL2 associated transcription factor 1)
- FPGS (folylpolyglutamate synthase)
- ANGPT2 (angiopoietin 2)
- HCG4B (HLA complex group 4B)
- LINC00588 (long independently transcribed non-coding RNA 588)
- IFNA2 (interferon alpha 2)
- BAX (BCL2 associated X, apoptosis regulator)
- NPRL2 (NPR2 like, GATOR1 complex subunit)
- ARHGAP35 (Rho GTPase activating protein 35)
- BCAN (brevican)
- PSMB10 (proteasome 20S subunit beta 10)
- IL6ST (interleukin 6 cytokine family signal transducer)
- ARHGAP25 (Rho GTPase activating protein 25)
- CD86 (CD86 molecule)
- ARL3 (ARF like GTPase 3)
- REX1BD (required for excision 1-B domain containing)

Down-regulated or lower (69):
- AAGAB (alpha and gamma adaptin binding protein)
- ABHD6 (abhydrolase domain containing 6, acylglycerol lipase)
- AFF1 (ALF transcription elongation factor 1)
- AGL (amylo-alpha-1,6-glucosidase and 4-alpha-glucanotransferase)
- AKR1A1 (aldo-keto reductase family 1 member A1)
- ALDH3A2 (aldehyde dehydrogenase 3 family member A2)
- ALMS1 (ALMS1 centrosome and basal body associated protein)
- AP3S2 (adaptor related protein complex 3 subunit sigma 2)
- APMAP (adipocyte plasma membrane associated protein)
- ARFGAP1 (ARF GTPase activating protein 1)
- ARHGAP19 (Rho GTPase activating protein 19)
- ARHGAP22 (Rho GTPase activating protein 22)
- ARID4B (AT-rich interaction domain 4B)
- ATP9A (ATPase phospholipid transporting 9A)
- BAG3 (BAG cochaperone 3)
- CACNA1I (calcium voltage-gated channel subunit alpha1 I)
- CASP1 (caspase 1)
- CDC14B (cell division cycle 14B)
- COLGALT2 (collagen beta(1-O)galactosyltransferase 2)
- CTSL (cathepsin L)
- CYP51A1 (cytochrome P450 family 51 subfamily A member 1)
- DMWD (DM1 locus, WD repeat containing)
- DPT (dermatopontin)
- EDA2R (ectodysplasin A2 receptor)
- ENPP1 (ectonucleotide pyrophosphatase/phosphodiesterase 1)
- EPHA3 (EPH receptor A3)
- FBXO9 (F-box protein 9)
- FHL1 (four and a half LIM domains 1)
- GALR2 (galanin receptor 2)
- HLA-DRA (major histocompatibility complex, class II, DR alpha)
- HTT (huntingtin)
- IDH3A (isocitrate dehydrogenase (NAD(+)) 3 catalytic subunit alpha)
- IGF1R (insulin like growth factor 1 receptor)
- IL27RA (interleukin 27 receptor subunit alpha)
- IPO7 (importin 7)
- ITGA8 (integrin subunit alpha 8)
- ITGB3 (integrin subunit beta 3)
- ITPR1 (inositol 1,4,5-trisphosphate receptor type 1)
- JMJD7 (jumonji domain containing 7)
- KCNJ3 (potassium inwardly rectifying channel subfamily J member 3)
- KDM3A (lysine demethylase 3A)
- LDLRAP1 (low density lipoprotein receptor adaptor protein 1)
- LEPR (leptin receptor)
- MFNG (MFNG O-fucosylpeptide 3-beta-N-acetylglucosaminyltransferase)
- NALF2 (NALCN channel auxiliary factor 2)
- NOX4 (NADPH oxidase 4)
- NPEPL1 (aminopeptidase like 1)
- NR2F6 (nuclear receptor subfamily 2 group F member 6)
- OR10J1 (olfactory receptor family 10 subfamily J member 1)
- P2RY14 (purinergic receptor P2Y14)
- P2RY2 (purinergic receptor P2Y2)
- PKLR (pyruvate kinase L/R)
- PMPCA (peptidase, mitochondrial processing subunit alpha)
- PPP2R5D (protein phosphatase 2 regulatory subunit B'delta)
- PSG1 (pregnancy specific beta-1-glycoprotein 1)
- RB1 (RB transcriptional corepressor 1)
- RBCK1 (RANBP2-type and C3HC4-type zinc finger containing 1)
- REEP4 (receptor accessory protein 4)
- RPA1 (replication protein A1)
- RPL18 (ribosomal protein L18)
- RREB1 (ras responsive element binding protein 1)
- SCRN1 (secernin 1)
- SOS2 (SOS Ras/Rho guanine nucleotide exchange factor 2)
- ST3GAL6 (ST3 beta-galactoside alpha-2,3-sialyltransferase 6)
- TBC1D1 (TBC1 domain family member 1)
- TMEM230 (transmembrane protein 230)
- WNT7A (Wnt family member 7A)
- WSB2 (WD repeat and SOCS box containing 2)
- ZNF148 (zinc finger protein 148)
